# Proglumide_NCI-H2122

Organism: Homo sapiens
Source: Harmonizome dataset Tahoe Therapeutics Tahoe 100M Perturbation Atlas
Set type: drug perturbation
Association: gene-drug perturbation associations by differential expression of gene following drug perturbation
Measurement: gene expression by RNA-seq

Proglumide perturbation in NCI-H2122 cell line (Tahoe Therapeutics)

Increased expression (100):
- EZR (ezrin)
- ELL2 (elongation factor for RNA polymerase II 2)
- ANXA1 (annexin A1)
- NDRG1 (N-myc downstream regulated 1)
- MT2A (metallothionein 2A)
- VMP1 (vacuole membrane protein 1)
- VCL (vinculin)
- FTH1 (ferritin heavy chain 1)
- STK24 (serine/threonine kinase 24)
- SH3KBP1 (SH3 domain containing kinase binding protein 1)
- FNDC3B (fibronectin type III domain containing 3B)
- RAB7A (RAB7A, member RAS oncogene family)
- IGF2BP2 (insulin like growth factor 2 mRNA binding protein 2)
- IGF2 (insulin like growth factor 2)
- CA12 (carbonic anhydrase 12)
- SERPINE1 (serpin family E member 1)
- MYO1E (myosin IE)
- SHB (SH2 domain containing adaptor protein B)
- CBFA2T2 (CBFA2/RUNX1 partner transcriptional co-repressor 2)
- RASA2 (RAS p21 protein activator 2)
- BTG1 (BTG anti-proliferation factor 1)
- RPS16 (ribosomal protein S16)
- ERRFI1 (ERBB receptor feedback inhibitor 1)
- BASP1 (brain abundant membrane attached signal protein 1)
- EPN2 (epsin 2)
- PICALM (phosphatidylinositol binding clathrin assembly protein)
- PTPN12 (protein tyrosine phosphatase non-receptor type 12)
- METTL15 (methyltransferase 15, mitochondrial 12S rRNA N4-cytidine)
- DCBLD2 (discoidin, CUB and LCCL domain containing 2)
- KMT2E (lysine methyltransferase 2E (inactive))
- MYOF (myoferlin)
- ACTN4 (actinin alpha 4)
- ATXN1 (ataxin 1)
- DTNA (dystrobrevin alpha)
- RPL23 (ribosomal protein L23)
- UBR5 (ubiquitin protein ligase E3 component n-recognin 5)
- INHBA (inhibin subunit beta A)
- AFF1 (ALF transcription elongation factor 1)
- NAV1 (neuron navigator 1)
- RNF149 (ring finger protein 149)
- MIER1 (MIER1 transcriptional regulator)
- ETF1 (eukaryotic translation termination factor 1)
- P4HB (prolyl 4-hydroxylase subunit beta)
- IQGAP1 (IQ motif containing GTPase activating protein 1)
- ZCCHC7 (zinc finger CCHC-type containing 7)
- COPA (coat protein complex I subunit alpha)
- NCOA3 (nuclear receptor coactivator 3)
- CALM2 (calmodulin 2)
- ZC3HAV1 (zinc finger CCCH-type containing, antiviral 1)
- NKTR (natural killer cell triggering receptor)
- AKAP13 (A-kinase anchoring protein 13)
- MEIS2 (Meis homeobox 2)
- ATP2B1 (ATPase plasma membrane Ca2+ transporting 1)
- HIF1A (hypoxia inducible factor 1 subunit alpha)
- EXT1 (exostosin glycosyltransferase 1)
- KDM2A (lysine demethylase 2A)
- PTEN (phosphatase and tensin homolog)
- PNISR (PNN interacting serine and arginine rich protein)
- RAB11FIP1 (RAB11 family interacting protein 1)
- ATP1B3 (ATPase Na+/K+ transporting subunit beta 3)
- SREK1 (splicing regulatory glutamic acid and lysine rich protein 1)
- MBD5 (methyl-CpG binding domain protein 5)
- CTNNB1 (catenin beta 1)
- WDR45B (WD repeat domain 45B)
- SRRM2 (serine/arginine repetitive matrix 2)
- GLIS3 (GLIS family zinc finger 3)
- SMAD3 (SMAD family member 3)
- PRPF40A (pre-mRNA processing factor 40A)
- FNDC3A (fibronectin type III domain containing 3A)
- TBL1XR1 (TBL1X/Y related 1)
- MXD1 (MAX dimerization protein 1)
- RALGAPA2 (Ral GTPase activating protein catalytic subunit alpha 2)
- DOCK5 (dedicator of cytokinesis 5)
- CDCP1 (CUB domain containing protein 1)
- CMIP (c-Maf inducing protein)
- FAM193A (family with sequence similarity 193 member A)
- RABGEF1 (RAB guanine nucleotide exchange factor 1)
- HMGCS1 (3-hydroxy-3-methylglutaryl-CoA synthase 1)
- RBPJ (recombination signal binding protein for immunoglobulin kappa J region)
- MYO10 (myosin X)
- CD46 (CD46 molecule)
- PRELID2 (PRELI domain containing 2)
- PJA2 (praja ring finger ubiquitin ligase 2)
- IRS2 (insulin receptor substrate 2)
- PHLDB2 (pleckstrin homology like domain family B member 2)
- CTNND1 (catenin delta 1)
- CORO1C (coronin 1C)
- ARHGAP5 (Rho GTPase activating protein 5)
- NALF1 (NALCN channel auxiliary factor 1)
- SSH1 (slingshot protein phosphatase 1)
- PSME4 (proteasome activator subunit 4)
- ESYT2 (extended synaptotagmin 2)
- FNBP1 (formin binding protein 1)
- MAP3K2 (mitogen-activated protein kinase kinase kinase 2)
- CALU (calumenin)
- TRPS1 (transcriptional repressor GATA binding 1)
- JAK1 (Janus kinase 1)
- TCF7L2 (transcription factor 7 like 2)
- ANKIB1 (ankyrin repeat and IBR domain containing 1)
- P4HA1 (prolyl 4-hydroxylase subunit alpha 1)

Decreased expression (100):
LMO7 FN1 NAMPT VIM BACE2 SAMD4A HSPA5 PDE4D PITPNC1 NKD1 GNAQ MCTP1 SEMA3C ZNF292 ZFAND3 ERO1A ITGA2 NR3C1 PLOD2 GOLGA4 PDE10A SVIL RPS6 PDPK1 ATOSA
TXNRD1 ROBO2 TUSC3 LDHA SPAG9 GPC6 CNKSR3 ASPH PEAK1 ZNF638 RERE EEF2 RPL8 HSPD1 AGO3 CXCL8 JMJD1C INSIG1 RUNX1 ENO1 DST WSB1 DDIT4 RTN4 SFTPA2
SRPK2 WAPL KIF5B POTEF ZEB1 RPLP1 PPP6R3 USP33 ANKRD17 PTMA PNRC1 GBE1 AHNAK SMAD2 FOXO1 ZSWIM6 NAP1L1 MAML3 MDM2 PTK2 CD55 PIBF1 SLC7A2 KATNBL1 RB1CC1
AK1 MEF2A SRP72 MBNL1 SEPTIN7 DSCAM LSM14A RBM47 MAGI3 MUC16 ANKHD1 HNRNPU BRWD1 UBAP1 SPATS2 MGAT5 CEMIP2 STAT3 BNIP3L SCAF11 OSBPL8 CALR TMSB10 RPS5 UBE2H
